# FSHR

Organism: Homo sapiens
Source: Enrichr library LINCS L1000 CRISPR KO Consensus Sigs
Set type: genes differentially expressed after knockdown, knockout, mutation or overexpression of the named gene
Resource: https://maayanlab.cloud/sigcom-lincs/#/Download

Up-regulated or higher (243):
ERLIN2, NCAPD2, DDX10, SERPINI1, GOLGA8H, CCNB1, PRIM1, SALL2, CDC42EP3, CXCL12, MAP7, GZMB, G3BP1, KIF4A, XYLT1, VAMP1, RNASE1, ACTL6A, CENPE, AP3M2, USP1, PCLO, NETO2, GAS6, ASPN,
DENND1B, ANPEP, VDAC1, ARNT2, MCM4, FEN1, NTRK2, LAPTM5, LMNB2, ISOC1, ESR1, TEAD4, PAPSS2, IMPA2, TCEAL1, F8, PTGER4, TK1, SHMT2, HMGB3, STAB1, MCM5, SERPINA1, PDLIM3, THBS1,
RAD51AP1, RTN2, FSD1, DGKZ, PDGFC, RBBP8, CYP2A6, MTHFD1, APEX1, SIRT3, CANT1, SDC2, GJA1, CDH1, CDC20, SFRP1, RFC3, RNASEH2A, FTO, SUSD4, NFATC3, COL10A1, ANP32A, CDC7, HMGN2,
CBR3, TNNT1, EIF1AX, TRMT5, FBP1, CXCL9, HYOU1, CA4, HOPX, FCER1A, SUB1, FANCG, SLC2A4RG, PTPRE, ACYP1, UQCRC2, TMEM109, DNMT1, CGRRF1, OIP5, TMT1A, AUTS2, FGR, MYBL1, ARHGDIB,
CLDN8, NRGN, DNAJA3, ARMCX2, INSIG1, TNNI2, POLE2, HADH, ICMT, FXYD6, EGLN3, TRAPPC2, FCER1G, GNAQ, TYROBP, KRT7, NPM3, FGL2, CHST1, MAGOHB, FRZB, MB, DLGAP5, ADARB1, C1QA,
ENPP1, MT1X, PLEKHM1, LGR4, CCL5, MICAL2, PSRC1, FANCL, MSH2, RFC5, SPINT2, ALOX5AP, SFRP4, TWIST1, ENO1, KIF20A, HAT1, LAMP5, FCGR2C, EXPH5, LMNB1, WT1, COL11A1, AKR7A2, CDCA4,
ITGAE, C2CD5, LRP2, POLD2, TMX1, GINS2, TSPAN4, NVL, PTPRC, DCK, MCM2, ORC1, ISLR, CD93, NDNF, BIRC5, CXCL14, PIMREG, STAR, KAZN, DHRS11, SMC1A, ACAT1, SLC6A8, FOXM1,
BGN, CPB1, GINS1, NELL2, CCL8, KRAS, RRM1, AZU1, RASL11B, PIP, PHLPP2, HEPH, PRKDC, CDS1, NPR3, NINJ2, ENC1, STUB1, SEMA6A, CDH11, EIF3M, HNMT, JCHAIN, TAGLN, MAD2L1,
UNG, THAP12, CDKN1B, PLS3, RBM3, NUCKS1, ANOS1, CSTF2T, MCM6, ACD, AKR7A3, QTRT1, THAP11, DNMT3B, PCSK6, TARDBP, DHFR, PAFAH1B1, GLTP, SEH1L, CLEC7A, CCNB2, CRABP1, NR2F1, CACNA2D2,
MS4A12, DCXR, PCCB, EXT1, THY1, RPA3, TCTA, SKP2, CLC, SUV39H1, GAS1, FZD1, UBE2G2, PLXNC1, CDKN3, DIPK1A, LMO3, ESRP2

Down-regulated or lower (247):
ABCC2, ACBD3, ADA, ADRB2, AKAP12, AKR1B10, AKR1C1, AKR1C2, ALDH1A1, ALDH1A3, ALDH3A1, AMDHD2, ARAP2, ARL6IP5, ATF3, ATP5F1E, BAG2, BAZ2B, BBX, BIK, BTG1, BUD31, C1S, C3, CAB39,
CAP2, CASP7, CAV2, CCL20, CD55, CDH19, CDH2, CDKN1A, CFB, CFI, CHAC1, CHMP2A, CLIP4, CLU, CNOT4, CNPY3, COL4A1, COL9A3, COX5B, CSTB, CXCL1, CXCL5, CXCL8, CYBA, CYP1B1,
DCBLD2, DDIT3, DEFB1, DHRS3, DHRS7, DKK1, DNAJB2, DNAJB9, DNMBP, DSP, DUSP10, E2F2, ECM1, EFNA1, EGR1, EIF1AY, EIF5B, ELF1, ELL2, EMP1, F2RL1, F5, FGB, FGG, FOXD1,
FOXF1, FUCA1, FXR1, G0S2, GABARAPL1, GADD45A, GADD45B, GALNT2, GCNT3, GDF15, GEM, GLRX, GNAS, GNG11, GPX3, GRB14, GRK5, GSN, HEBP2, HMGA2, HMOX1, HOXB7, HSPA1A, HSPA4L, HSPB1,
HSPB8, HSPE1, HSPH1, HTR2B, IER3, IFI6, IFIT5, IGFBP1, IL1B, IL1RN, IL6ST, INPP4B, ISG20, ITM2C, JUNB, KDM5A, KDM5D, KLK11, KRT13, KYNU, LBH, LCN2, LIF, LMBRD1, LMO2,
LTBP3, LTF, LYPD1, MAGEA12, MAGEA3, MAGEA6, MAOA, MBD2, MBNL2, MDK, ME1, MET, MICA, MLLT11, MMP10, MVP, MX1, MYO1B, MYO6, NEU1, NKX3-1, NPY, NR3C1, NRCAM, NT5E,
ORM1, OSBPL9, OSMR, P4HA2, PAPPA, PARP12, PCDH9, PERP, PHF11, PIK3C3, PLA1A, PLAAT3, PLAC8, PLCB1, PLOD2, PMAIP1, POLD4, POU2AF1, PPP1R15A, PRAME, PROCR, PSCA, PTGES, PTP4A3, PXDC1,
RAB13, RAB5A, RAMP1, RBPMS, REG1A, REG3A, RHOB, RNASET2, ROBO1, RPS26, RPS27L, RPS4Y1, RRAD, RRAGD, RSRC2, S100A10, S100B, S100P, SAMD9, SAT1, SCAND1, SCEL, SCG5, SCRG1, SELE,
SEMA3B, SERPINA3, SERPINB2, SERPINE1, SH3TC1, SLAMF1, SLC22A3, SMAD3, SOD2, SPP1, ST6GAL1, STK39, STOM, SULT1C2, SYNM, TAC1, TBC1D8, TCIM, TESC, TFPI, TFPI2, TGFA, TGM2, TIMP1, TIPARP,
TLE5, TM4SF1, TM4SF4, TMEM255A, TMEM59, TNFAIP8, TNFRSF10B, TNFRSF11B, TNFRSF21, TPD52L1, TRIP12, TSC22D1, TSPAN8, UBE2H, UCHL1, UCP2, VGLL4, WTAP, YBX3, YPEL5, ZMAT3, ZNF281
